BRD-A10523515_GSK-429286A_HEPG2_24_h_0.04_um
Homo sapiens, Harmonizome dataset LINCS L1000 CMAP Signatures of Differentially Expressed Genes for Small Molecules

Set type: small molecule perturbation
Association: gene-small molecule associations by differential expression of gene following small molecule perturbation
Measurement: gene expression by L1000 assay

Increased expression (44):
BASP1, 1060P11.3, LMNB1, SOX11, LY6D, HLA-DRA, XYLT1, CSGALNACT1, AGT, MAMLD1, KIF5C, MXI1, ENPP2, UCP2, PRDX2, TMEM97, POSTN, PLAC8, CD24, SPP1, BTBD3, PHYH, TNIP1, MT1E, SIAH2,
NPY, PCP4, SORD, DRC9, SIDT2, GOLM1, LGR5, NAMPT, KCNJ16, CSTA, CLU, FAM171A1, ALDH3A1, TARP, CLPTM1, EPHB2, SERPINA1, CD70, AKR1C3

Decreased expression (71):
- SH3BP5 (SH3 domain binding protein 5)
- MGLL (monoglyceride lipase)
- ALDH1A2 (aldehyde dehydrogenase 1 family member A2)
- SFRP4 (secreted frizzled related protein 4)
- PDGFD (platelet derived growth factor D)
- ADGRF5 (adhesion G protein-coupled receptor F5)
- OSBPL1A (oxysterol binding protein like 1A)
- IER3 (immediate early response 3)
- XIST (X inactive specific transcript)
- DSG2 (desmoglein 2)
- THBS2 (thrombospondin 2)
- HLA-DQA1 (major histocompatibility complex, class II, DQ alpha 1)
- THY1 (Thy-1 cell surface antigen)
- ECM1 (extracellular matrix protein 1)
- IGFBP7 (insulin like growth factor binding protein 7)
- INHBA (inhibin subunit beta A)
- PTGIS (prostaglandin I2 synthase)
- COL10A1 (collagen type X alpha 1 chain)
- SRPX (sushi repeat containing protein X-linked)
- FST (follistatin)
- GPNMB (glycoprotein nmb)
- SERPINE1 (serpin family E member 1)
- TFAP2A (transcription factor AP-2 alpha)
- RGCC (regulator of cell cycle)
- CALD1 (caldesmon 1)
- SPON2 (spondin 2)
- FLRT2 (fibronectin leucine rich transmembrane protein 2)
- ATF3 (activating transcription factor 3)
- TUBA1A (tubulin alpha 1a)
- MYL9 (myosin light chain 9)
- FBLN1 (fibulin 1)
- SPARC (secreted protein acidic and cysteine rich)
- CLEC2B (C-type lectin domain family 2 member B)
- PLIN3 (perilipin 3)
- FABP4 (fatty acid binding protein 4)
- VNN1 (vanin 1)
- SLAMF7 (SLAM family member 7)
- CRABP2 (cellular retinoic acid binding protein 2)
- KRT8 (keratin 8)
- SNAI2 (snail family transcriptional repressor 2)
- THBS1 (thrombospondin 1)
- PEG3 (paternally expressed 3)
- FN1 (fibronectin 1)
- TPM2 (tropomyosin 2)
- BPHL (biphenyl hydrolase like)
- DCN (decorin)
- GADD45B (growth arrest and DNA damage inducible beta)
- CILP (cartilage intermediate layer protein)
- LY96 (lymphocyte antigen 96)
- AAK1 (AP2 associated kinase 1)
- FAP (fibroblast activation protein alpha)
- TUBB6 (tubulin beta 6 class V)
- DEGS1 (delta 4-desaturase, sphingolipid 1)
- MTUS1 (microtubule associated scaffold protein 1)
- ADH1B (alcohol dehydrogenase 1B (class I), beta polypeptide)
- CDH11 (cadherin 11)
- PDGFRL (platelet derived growth factor receptor like)
- ASPN (asporin)
- COL5A2 (collagen type V alpha 2 chain)
- HSD11B1 (hydroxysteroid 11-beta dehydrogenase 1)
- MS4A4A (membrane spanning 4-domains A4A)
- EIF5A (eukaryotic translation initiation factor 5A)
- CLEC11A (C-type lectin domain containing 11A)
- COL3A1 (collagen type III alpha 1 chain)
- ADM (adrenomedullin)
- NVL (nuclear VCP like)
- TIMP3 (TIMP metallopeptidase inhibitor 3)
- PDGFRA (platelet derived growth factor receptor alpha)
- CXCL14 (C-X-C motif chemokine ligand 14)
- ITM2A (integral membrane protein 2A)
- GREM1 (gremlin 1, DAN family BMP antagonist)
